Set: CPC006 T3M10 6H-auranofin-10.0
Species: Homo sapiens
Database: Enrichr library LINCS L1000 Chem Pert
Set type: genes differentially expressed after treatment with a drug or compound
Resource: https://clue.io/

Up-regulated or higher (91):
SUV39H1 UBE2C UTP14A PRCP CA6 ABCA6 MYO1F EDA2R SMYD3 SOX11 CADM4 ARHGAP33 GNA15 FASTKD1 SLC29A1 ARL4C HEMK1 AP1M2 ATP2A3 GNRHR DICER1 IGHM LAP3 CACNA1I PTK2B
BSPRY GLP2R HCG4 ARHGAP35 IKBKB AP1S2 BBX DRD3 ASMTL-AS1 CD44 RFPL2 ARHGEF6 CASP1 DPYD PTPRF NOX4 NPBWR2 EIF5A GAS2 ARID4B TCP10L3 CCDC59 PLXNA1 HSPH1 HSP90B1
AURKA COPZ2 RGS5 C11orf71 SLC3A2 ARFIP2 ZNF862 BTD CILP CASP10 HNF4G ATXN1 ANK2 ZNF586 C5 RETREG2 DSG2 DNAJC9 IGFBP1 EN1 PPP1R14B GTF2E2 ARRB2 HADHA CALU
AP3S2 MNAT1 CLEC7A KLHL21 CAT RPL18 ABCA5 NREP FXYD5 KLK8 ABCD3 PHGDH FAM149B1 MELK CNGB3 POLG2

Down-regulated or lower (66):
- ABCA4 (ATP binding cassette subfamily A member 4)
- AIF1 (allograft inflammatory factor 1)
- ALDH7A1 (aldehyde dehydrogenase 7 family member A1)
- ANAPC5 (anaphase promoting complex subunit 5)
- ANK2 (ankyrin 2)
- ANO10 (anoctamin 10)
- ARAP2 (ArfGAP with RhoGAP domain, ankyrin repeat and PH domain 2)
- ARID5B (AT-rich interaction domain 5B)
- ARL6IP4 (ARF like GTPase 6 interacting protein 4)
- ARMH3 (armadillo like helical domain containing 3)
- ATF6 (activating transcription factor 6)
- ATP5F1D (ATP synthase F1 subunit delta)
- ATP6V0E1 (ATPase H+ transporting V0 subunit e1)
- ATXN10 (ataxin 10)
- BECN1 (beclin 1)
- BHLHE40 (basic helix-loop-helix family member e40)
- BTF3P11 (basic transcription factor 3 pseudogene 11)
- CAPG (capping actin protein, gelsolin like)
- CBX1 (chromobox 1)
- CBX8 (chromobox 8)
- CCDC33 (coiled-coil domain containing 33)
- CDH17 (cadherin 17)
- CELF2 (CUGBP Elav-like family member 2)
- CHD3 (chromodomain helicase DNA binding protein 3)
- CNOT4 (CCR4-NOT transcription complex subunit 4)
- COPS8 (COP9 signalosome subunit 8)
- CXCR5 (C-X-C motif chemokine receptor 5)
- DSP (desmoplakin)
- DTNA (dystrobrevin alpha)
- DTNB (dystrobrevin beta)
- ELK4 (ETS transcription factor ELK4)
- ENDOU (endonuclease, poly(U) specific)
- FCGBP (Fc gamma binding protein)
- FFAR2 (free fatty acid receptor 2)
- FOS (Fos proto-oncogene, AP-1 transcription factor subunit)
- FOXG1 (forkhead box G1)
- GUF1 (GTP binding elongation factor GUF1)
- HAVCR1 (hepatitis A virus cellular receptor 1)
- HBS1L (HBS1 like translational GTPase)
- KAZN (kazrin, periplakin interacting protein)
- KCNS3 (potassium voltage-gated channel modifier subfamily S member 3)
- KIF22 (kinesin family member 22)
- KXD1 (KxDL motif containing 1)
- LMX1B (LIM homeobox transcription factor 1 beta)
- LSM14A (LSM14A mRNA processing body assembly factor)
- MAP2K5 (mitogen-activated protein kinase kinase 5)
- MARS1 (methionyl-tRNA synthetase 1)
- NCOA3 (nuclear receptor coactivator 3)
- NNT (nicotinamide nucleotide transhydrogenase)
- NR0B1 (nuclear receptor subfamily 0 group B member 1)
- NR0B2 (nuclear receptor subfamily 0 group B member 2)
- NRIP1 (nuclear receptor interacting protein 1)
- NRSN2 (neurensin 2)
- NUS1P3 (NUS1 pseudogene 3)
- OXA1L (OXA1L mitochondrial inner membrane insertase)
- PCBD1 (pterin-4 alpha-carbinolamine dehydratase 1)
- PIK3C3 (phosphatidylinositol 3-kinase catalytic subunit type 3)
- PPFIBP2 (PPFIB scaffold protein 2)
- SEC63 (SEC63 protein translocation regulator)
- SMNDC1 (survival motor neuron domain containing 1)
- TMEM106C (transmembrane protein 106C)
- UCP3 (uncoupling protein 3)
- VAV3 (vav guanine nucleotide exchange factor 3)
- ZNF783 (zinc finger protein 783)
- ZNHIT2 (zinc finger HIT-type containing 2)
- ZNHIT6 (zinc finger HIT-type containing 6)
